Gene set: ITGB5
Organism: Homo sapiens
Source: Harmonizome dataset LINCS L1000 CMAP CRISPR Knockout Consensus Signatures
Set type: gene perturbation
Association: gene-gene associations by differential expression of gene A following perturbation of gene B
Measurement: gene expression by L1000 assay
integrin, beta 5.  (NCBI Entrez Gene Database, 3693)
Link: https://ncbi.nlm.nih.gov/gene/3693

Increased expression (250):
NTS, FABP7, SLC27A3, NTRK2, IKBKE, CPVL, DLK1, RARRES1, LAPTM4B, GPM6B, AQP3, OLFM4, MMP7, CDH1, GATM, CDKN1B, PFKL, PTGDS, ST6GALNAC2, SRGN, CDCA4, SCAND1, NDRG3, ACTG2, TP63,
SLC37A4, JCHAIN, PRKCA, SYNM, VCAM1, AFP, C1orf54, TMT1A, TNC, FBP1, NUCKS1, ERGIC3, LY75, IDO1, PRDX2, PDE4D, KCNJ16, CNPY3, GRB7, PBX1, RAB25, DIRAS3, PRUNE2, CYBA, TKTL1,
DGKZ, RNF167, PADI2, ZMIZ1, TACSTD2, NLGN4X, CCL18, MAN1C1, TOB1, ANO10, GPM6A, MSMB, GPX2, PKIA, ADD3, SLCO4C1, IL2RG, PIR, DCT, PTPRZ1, NELL2, JAG1, HYOU1, MGP, IDH2,
LARS1, ALDH5A1, SLC47A1, COG2, NPRL2, TMEM255A, PTHLH, NANOG, LGALS3, RNF128, ITGAE, A2M, AGA, DPM3, SCPEP1, FGFR3, KYNU, CXCL9, GLDC, SOBP, GSAP, SNCA, KRT17, ACP6, SPINT2,
S100A6, HADHA, CAPN3, MMP12, PRPF4, FCGBP, ALDH7A1, HHEX, CPNE1, TUBA1A, C1orf115, RAB20, SH3YL1, OAT, OXCT1, CTBP2, SYNE2, ZDHHC6, LTA4H, NCOA3, KIF15, ACAT2, FAR2, CEP15, FERMT1,
RRBP1, AGL, DDIT4, PKM, MKKS, DCSTAMP, COL1A2, HAL, G6PD, APOBEC3B, INAVA, SLAMF7, FLOT2, APPBP2, NR3C1, BCL11A, FAM234B, SERPINA1, PARM1, EVI2A, PDGFA, P4HB, NES, LRP2, LTF,
ADI1, ERAP2, FOXG1, KLHDC3, LYZ, CD4, ENO2, PLTP, BBOX1, FRZB, ALDH4A1, GAP43, PSPH, B3GNT1, CLEC10A, LIG1, SRC, TAPBP, PPA2, S100A10, PLAT, KIF11, DCXR, KIF20A, SPINK1,
APOBEC3G, TMEM254, BCAS3, CYP4F3, EPHA3, TMX4, SORL1, MS4A3, CXCL13, MATN2, PLCB3, ZNF274, CSF2RB, PTGS2, MID1, CCNB2, ACSF2, AKR1A1, PCSK1, IL7R, MELK, TRMT5, SLC2A4RG, PDE8B, DCK,
UGT2A3, CXADR, CREG1, BHLHE41, CBR3, RAB40B, STEAP3, RNASET2, MDK, ADRA2A, CCDC47, MMRN1, ARHGAP15, AKR7A2, PTN, CXCL5, HEY1, GFAP, IGSF1, RTL8C, AMZ2, CHN2, LIN28A, DPYD, CXCL14,
TMEM176A, ACE2, TOR3A, EPCAM, TRAPPC2, SFTPA2, ERBB2, WFDC1, SORBS2, SLC75A1, AK4, ACP5, SLC6A14, DRC8, EPHA4, LBR, CRLF1, ARHGDIB, SFXN3, SFTPC, PGAP3, NDRG1, HBZ, HEXB, SOAT1

Decreased expression (250):
ITGB5, MFAP5, ASPN, DCN, AZGP1, TIMP3, HSPA1A, COMP, AREG, FABP4, COL11A1, THBS4, EMP1, CCN2, INHBA, SCGB1D2, COL10A1, CILP, DSP, DNAJA3, ADH1B, LRRC15, CD55, IFI27, MT1M,
ADRB2, MGLL, CEL, MMP11, TM4SF1, AMOTL2, CD36, LMCD1, ADIPOQ, ZEB1, SFRP4, LOX, MYO1B, DYNLL1, IFI6, PRSS23, SPTBN1, SCGB2A1, EGFL6, AEBP1, RARRES2, SLC38A1, ITGA6, ZFPM2, ECM2,
THBS1, PFKFB3, SERPINB2, TIPARP, COL16A1, KLK11, COL5A2, CCNA2, RGCC, ECM1, NT5E, VCAN, EMX2, FBN1, CEMIP, GOLM1, SLC39A14, CRYAB, SLC16A1, NUPR1, HSPA6, ISG15, HTR2B, FMOD, GPRC5A,
TSC22D2, ISLR, SEPTIN11, HOXB6, MT1G, CD320, EGFR, GNG11, ANXA3, ISG20, NOP16, GPX1, PERP, SLC25A46, NUP58, PTGER3, TMPRSS4, TBC1D9, FHL2, MT1E, ITGBL1, OXTR, HPGD, LAMA4, HSPA2,
HSPE1, FERMT2, ACSL1, SERPINB8, FOSL2, HSPB8, SLC1A1, DNAJB6, YAP1, SLCO4A1, MMP3, DDX21, ABLIM1, SLC7A6, AHNAK, GSPT1, RND3, LTBP2, EIF5B, C1QTNF3, GADD45A, PLIN1, GAPDH, SNAI2, LRRFIP1,
AOC3, TAGLN, C1S, HOXB2, FOSL1, CLTB, TRIM22, RAB11FIP2, SELENOP, PLA2G2A, IFIT1, PPL, SPRY1, ALDH1A3, ITIH5, POLR2D, MAP7, EGR1, MX1, ZNF281, TMPRSS2, IFNGR1, SH3BP4, IRS1, CRISPLD2,
SPRED2, BST2, PTGIS, SIAH2, SWAP70, SYNGR3, HSPH1, HSPB1, MEOX2, SLC38A2, HACD3, PMAIP1, TNNC1, MIR22HG, MALL, KLK5, RHBDF1, GAB2, IGF1, TENM3, CEACAM1, COL4A1, GCNT3, RHOD, ETS1,
ADAMTS5, SVEP1, CDV3, DUSP14, IFIT3, IRAK1, PCK1, PIEZO1, SELENOT, TUBB2A, RGS2, MBNL2, CTSZ, TGFBI, COBLL1, TPD52L1, KPNB1, PCOLCE, XAF1, FLNB, TWIST1, GOLIM4, TSPAN8, NID1, LPIN1,
LAMA2, HMOX1, TPM4, CEACAM6, CD163, USP25, ADIPOR2, ELL2, PSG5, NEAT1, MYO6, SMAD7, PELO, GOLT1B, STARD13, SERPINE1, CD70, PLS3, FKBP11, HEBP2, TNFRSF12A, FILIP1L, MAN2A1, EPB41L4B, HSD11B2,
S100A12, MICAL2, CRIP1, IFI44, CHORDC1, TFRC, TNIP1, LAMA3, KLK10, DOCK9, SPRY4, FNDC3B, ESR1, PDZD2, FSTL3, KLF7, MMP13, C11orf24, MAFB, NAT1, OMD, CD59, SERPINH1, ADM, DNAJA1
